Organism: Homo sapiens
Source: BioGRID ORCS
Library: Human SAM library in lentiSAMv2 backbone (CRISPRa, activation, SAM (NLS-dCas9-VP64/MS2-p65-HSF1))
Format: Pool, positive selection
Genes scored: 18947
Analysis: MaGeCK
Hit criterion: Score.2 (p-Value) < 0.05 AND Score.3 (Log2FC) >= 2.0
Study: Wu L (2022), PMID 35981571

Hits (618):
MTA3, ASCC3, VCL, MYOM3, ADAM17, RPS27A, OPRPN, TEKT4, AQP12A, SLC3A1, PDK4, FDPS, SLC6A6, ADGRB2, CHRM5, DDX6, SLC24A1, PDK1, ZNF534, CNOT10, SLC12A1, ITGB8, PTPN12, TXNL1, GKAP1,
DDX60L, VGLL1, TCTN2, WTAP, VSIG2, RILP, METTL2B, IL12RB1, KRTAP21-3, ANKS4B, HAUS5, MAP2K6, PMCH, HIKESHI, ACTR2, TSLP, ARX, IGF2BP1, ITPRID1, ABHD2, TBC1D10B, IFI44L, ZNF616, DELE1, PIAS3,
SMTN, JRK, DACH2, LCMT1, SWT1, GRAMD2A, CEP72, AFAP1L1, CRKL, BTNL8, GPR157, GMPPA, GHITM, SPATA45, CFHR3, TMUB1, THAP6, WDFY3, IMPA1, RPL26, PHF2, PLD1, RBL2, H2BC10, TRAPPC9,
PHKA1, MC4R, STMND1, DUSP1, GLRB, GOLGA7B, PABPC4L, CPNE2, SMIM1, STK32C, ABCA12, AVL9, CIAO2B, PRKCD, CACNA2D3, GTF2A2, RPAP2, UGP2, MCM9, CD320, ITGA3, ESYT1, CALR, GYS2, ASB13,
IAPP, CD46, MAPK8IP1, OXCT1, FKBPL, SLC66A2, PVRIG, OR4C46, AKAIN1, CDK5RAP3, LTBP2, NMNAT1, GTPBP2, SSX4, FIS1, DNAJC9, EEIG1, ZSCAN1, TXLNA, TMIGD2, KCNS2, CLEC19A, NUDT16, PPP2R5C, CRACR2A,
OARD1, RGS10, URB2, ARID3B, FAM227A, SLC16A1, N4BP2L2, DPH5, ASB18, TMEM14EP, DDX31, TPRG1L, GARIN5A, MAS1, MUC21, AP4E1, HAPLN3, PRDM4, SERPINB2, SPIN4, HOATZ, NGB, GHRH, KRT38, CCL22,
ZKSCAN3, SP100, BPNT2, SMCO1, CEP162, GNRH1, GPR37L1, C19orf25, CASK, DAGLA, PECR, FAAP24, SNRNP27, PURB, WAC, EIF3I, PRTG, SAMM50, ATP5MC2, MDGA1, TLR2, TDG, COMMD2, TMEM121, GRID2,
CYP2S1, PDPK1, OR4A5, PIP4K2A, UPK2, ZFAND2A, TXNDC8, WDR83OS, BAX, ABTB1, DYSF, TIPIN, CNTFR, CLTB, TMEM135, GIGYF2, LAMA5, STK32B, ZIC3, TRIM64C, ST7, GRK3, TIGD4, APOC4, CYP4F22,
GSTK1, RB1, MEX3C, BHLHE23, QARS1, OR9Q1, FUNDC2, NT5E, SRPRA, GTF2E1, IRF2BPL, NSRP1, MOCOS, FOSL2, TSPY4, IQCF6, ZNF160, STIMATE, NPTN, KCNC2, TMC2, ANKRD13B, UGT1A8, MAP2K7, HSF5,
TAX1BP3, DHRS12, NAT9, UCP1, LGALS7, PRRG2, TSBP1, CLEC4M, VPS37D, RPS19BP1, NR1I3, GLRA2, CDPF1, CENPF, SPZ1, HLA-DRA, PBX3, LRRC7, NPSR1, UXT, OR1L8, BTBD6, RFESD, VAPA, EVPL,
TMEM39A, CFAP20, LINC02907, GSC2, UTP20, IFITM5, ZMYND10, SCG2, ADM5, SERPINA10, LOXL3, KCTD19, TMEM71, OR5M11, MAF1, SERPINF1, MED25, LAMP2, SLAMF8, EVX2, BSND, ILK, SLA2, ACTR8, FCGRT,
WNT8A, GOT1L1, BLTP3B, PYM1, ACR, WIPF2, IMPG2, DSG1, DIAPH3, MS4A5, CCDC57, ACOT13, FAM20B, PI4K2B, NLRP6, PCDHGA11, NPY1R, ETV3, KIF17, TUBAL3, HAS1, SNAPC1, ECM1, UTP18, TXNDC16,
CD69, SP5, EPB41L4A, MRPS23, OR6B3, KCNK9, CLEC17A, STATH, SLAIN2, RBM7, IRS2, CHST11, SOD1, ZHX1-C8orf76, LNX2, RASGEF1A, CBX8, CPSF3, HID1, ENGASE, OR8H3, SOWAHD, PHACTR4, SLC37A4, WWC2,
SOS1, ZNF468, MLXIP, OVGP1, UGT1A1, OR1D5, EPHA10, CCDC68, SAP25, TFB2M, ZNF776, KRCC1, KCNK3, WDR36, AK5, OR1J1, RPH3AL, ANKRD33, COL15A1, LRRC75A, CA5A, MMP21, LINC02914, THYN1, ARHGEF17,
LINC02881, PPIL4, H6PD, ST3GAL2, CCL26, B3GNT8, CNBD1, ASB12, PRSS46P, PTGR1, RHOC, PABPC1L, XPNPEP3, ELF4, CENPU, TMEM238, FAM131A, GPR68, ALDH1L2, PTPRT, ZNF202, CPEB4, UBE4A, MACROD2, FAM228A,
SHLD2, NRSN2, NEDD4, KIF4B, LY6G6C, OR51A2, CFHR4, PTPRE, UST, CLEC2B, TM4SF4, FZD7, HLA-DMB, DLX1, INPP5K, ATG10, CNBD2, PSMB1, GPR31, TBX21, BMP1, KRTAP5-6, COQ10B, C2CD3, ARSA,
ABCB7, RFC2, TWSG1, SKOR2, SPOCD1, GLIPR2, RLN2, ZNF135, ARFIP1, ZFP30, DRD4, HUNK, C11orf97, ABHD5, UGT1A3, BEND3, GCC2, MLPH, KLLN, EXOC4, TMEM214, KLF16, OPA3, FRZB, ZCCHC4,
CC2D2B, LILRB3, RGMB, GABRG3, MT1M, NELFCD, ATP6V1C2, ZSWIM8, AQP4, TRANK1, EDEM1, ANGPTL3, NEK5, NBPF1, MCRIP1, HCLS1, FUCA1, RRM2, ZFP3, DTD2, C1orf74, SLC25A4, TCERG1L, ARL1, MSI2,
PRICKLE3, OR5T3, PAK1, C9orf43, UTP25, EIF2B3, SENP7, MID1IP1, ACO2, OR4C45, CIBAR2, HGF, KLHDC3, CHST12, TMPRSS11E, TDP2, SLC4A9, TTK, VWA5A, HSPB8, IGSF21, TRAPPC14, ZC3H11C, CDYL2, CRLF1,
TXNRD2, ZNF133, RPUSD4, IFT81, TBC1D8, SIM1, RNASE10, GIPR, LRRK2, CPXM1, CHCT1, TGM6, PRKCI, OR10P1, LRRC26, ST6GALNAC1, NPAS4, TBCC, TXN2, TAF1, APOE, LRIG2, DLX3, CCDC74B, SPA17,
PHKG1, HTR7, VIRMA, APLN, NLRC3, NRAS, PROSER3, ZNF781, EGF, SLC25A36, ZNF827, PABPC5, TMBIM4, FBXL14, FDX1, OR8J3, FAM227B, PCNX3, FOLH1B, ANKRD52, ITGAL, SLC4A10, CCDC102A, IRF3, WBP1,
SPRR2A, SYNM, KCNG2, CLPP, AEBP1, TSEN15, PARP16, FAM161A, GSAP, C1orf185, PGC, SUCLA2, SCYL3, OR2M5, OR4F5, LINC01600, ENPP5, CNEP1R1, HUS1, LPCAT4, MRFAP1, NRG2, TMEM87A, POGLUT1, IRF6,
NRSN1, OSGEPL1, BOD1L2, BRPF3, KLK14, NOL12, LRMDA, MVB12B, TIMP4, ARSI, HNRNPD, SEMA5A, SCGN, SP9, TLR1, CREBBP, CDC37L1, KLRC2, FAU, OR6Y1, BATF3, TLCD4-RWDD3, APLNR, IER3, ZNF562,
NSL1, PGLS, PSMD13, CNTN6, TNNT2, CNGA2, INMT, UBE2D1, HERC1, DYDC1, ZNF512, RPLP2, OR52A1, EXOC6B, SPANXD, FGF9, NUDT8, TEX55, OTUD1, SLC29A2, DCBLD1, RPA1, NPY4R2, WASHC4, RABGAP1,
WDR20, MICOS10, NXPH3, SPAG16, NOL10, P2RX5, CNTNAP3, RXFP2, SOD3, MBD3L1, FAM186A, RTL9, USP17L10, COX7B2, ZNF212, PNPLA3, HLA-DQA2, SUPT20HL2

Screen: Increased resistance to drug in BxPC-3, Gemcitabine 2.0 nM
Activation of the hit genes results in increased resistance to gemcitabine in pancreatic ductal adenocarcinoma
Cells: BxPC-3 (Pancreatic Adenocarcinoma Cell Line)
Setup: Drug Exposure, 3 Days, Gemcitabine 2.0 nM
Phenotype: response to chemicals
